QRFPR knockdown 96h HT29
Homo sapiens, Enrichr library L1000 Kinase and GPCR Perturbations

Set type: genes differentially expressed after knockdown, knockout, mutation or overexpression of the named gene
Resource: https://clue.io/

Up-regulated or higher (300):
A4GALT, AAMP, ABCD4, ADCK2, ADCY1, ADH1C, ADRA2B, AFM, AGRP, AIRE, APOO, APPL1, ARL4D, ARL5A, ARVCF, ASAP3, ASCL3, ASIC3, ASIC4, ATOSB, ATXN2, AVPR2, BRD7P3, C14ORF56, C8orf33,
CAB39L, CACNG3, CADM3, CAPN10, CASK, CBLB, CCDC33, CCDC9, CCIN, CCR8, CD160, CD53, CDC42EP4, CDH22, CDKN2A-AS1, CDX2, CDX4, CELA2B, CFAP410, CFAP70, CHCHD7, CHD4, CHRNA3, CHRNG, CHST5,
COPE, COPS8, CRB1, CRY1, CSNK1G2, CTDP1, CYP2U1, CYP46A1, DALRD3, DARS2, DDN, DDX42, DEF8, DENND2D, DKFZP434A062, DMAC2L, DNAAF1, DNAH6, DOC2B, DUX4L8, DYNC1LI2, DYRK1B, E2F4, E4F1, EEF1A1,
EFNA5, EIF3J, EPO, ERGIC2, ETNK2, ETV3, EXD2, EXD3, EXOSC4, F10, FAH, FAHD2A, FASLG, FBXL18, FER1L4, FEZ2, FGA, FHIP2B, FMO6P, FN3K, FOXP3, FPR1, GFOD1, GLP1R, GOSR2,
GPR27, GRIK5, GRM4, GSTT4, GUCA1B, H2BC15, HABP4, HCFC1, HDAC11, HIBCH, HLA-DOA, HLCS, HS6ST1, IKZF1, IL12RB1, IL18RAP, IL19, INSRR, INTS3, IQSEC3, ISCU, KCNA6, KCNIP1, KCNIP2, KCNJ5,
KDM4C, KIAA0485, KLF13, KLF15, KRT33B, KRT76, KXD1, LCN1, LEMD3, LINC02249, LMF1, LOC100288594, LOC100294145, LOC100506571, LOC145678, LRRC2, LYRM4, MAP3K10, MAP4, MAPK4, MATK, MATR3, MAX, MGC2752, MIS18A,
MKRN3, MKRN7P, MMP16, MOSPD3, MPHOSPH10, MRPL58, MT3, MVD, MYC, NBR1, NBR2, NCAM1, NDUFS4, NEMF, NEUROG3, NHP2, NIPAL3, NIPSNAP2, NKRF, NKX6-1, NLRX1, NMUR1, NOP16, OR2H2, OR7A10,
OXCT1, PACRG, PAPPA2, PARP4, PCBP3, PCDH1, PCDH8, PDE7B, PGAP4, PGK2, PHKB, PILRB, PIWIL2, PKD1L1-AS1, PKDREJ, PKIG, PLA2G6, PLAAT2, PLCD1, PLCH2, PLEC, PLEKHH3, PNMA3, PNPO, POLG,
POLL, PRG4, PRKACG, PRKX, PRMT7, PRPS1, PSG1, PSMD4, PTGIR, PTPRS, RAB27A, RAB3IL1, RAI1, RASA3, RBBP9, RBFA, RBM10, RBP3, RDH8, RECQL5, RFX1, RGN, RGR, RHOT1, RPL10,
RPL30, RPS12, RTEL1, RTF1, S100A12, S100A5, SARDH, SCRG1, SEC61B, SEMA6D, SH3GLB2, SHH, SIGLEC8, SIT1, SIX1, SLC12A4, SLC24A1, SLC26A10P, SLC26A2, SLC38A3, SLC6A7, SLC9A2, SLCO1C1, SLITRK2, SMARCD2,
SMC6, SPAG11A, SPG7, SRRM2, SRSF8, STAG3, STAT5A, STIMATE, STK38L, SYT12, TASL, TBC1D29P, TBCD, TBKBP1, TBL2, TLX2, TMCO6, TMEM115, TMEM259, TMEM8B, TNFRSF13B, TPSG1, TRAPPC9, TRIM52, TSKS,
TSNAXIP1, TTC21B, TUB, TUBA8, TUT1, TWF1, UFL1, UFM1, URB1, USP16, VRK3, VRTN, WDR48, WDR59, WDR82, YWHAH-AS1, YWHAQ, ZER1, ZKSCAN5, ZNF226, ZNF384, ZNF446, ZNF646, ZNRF4, ZSCAN2

Down-regulated or lower (300):
A4GNT, ABCA11P, ABCD2, ABI3BP, ACAT2, ADAM5, ADAMTS3, ADCY2, ADRA1A, AFF4, AGPS, AGR2, ALX4, AMH, ANKRD34C, ASAP1-IT1, ASMT, ATP6V1E1, ATXN1, ATXN3L, BAG4, BIRC7, BMP7, BRAF, BRCA2,
BTC, BTN2A3P, C11orf58, CACNB1, CALY, CAMK2B, CATSPERG, CAV2, CC2D1A, CCDC22, CCDC30, CCDC40, CCL27, CDC14A, CDC20, CDH9, CDK18, CDY1, CELA2A, CHD2, CHMP4A, CLN3, COX10, COX7C, CRISP1,
CSF1R, CTAGE11P, CTDSP1, CYLC1, CYLC2, DCUN1D4, DDX56, DLX5, DOCK5, DPY19L1P1, DRD3, DUSP3, EBLN2, EDIL3, EIF3F, EPHA5, ETV7, FAM124B, FAM13C, FAM215A, FOXE3, FRAS1, GABRA3, GABRR1, GFM1,
GH1, GLE1, GLYAT, GNAI3, GPR135, GPR20, GPR68, GRIK3, GRM1, GRM8, GSN-AS1, GTF3C5, GUCY2D, GYS1, H2BC10, H3C3, H4C5, H4C7, HCG4, HCRT, HIC2, HMGCR, HNRNPU, HOXA1, HRC,
HSD17B14, HSPA8, IAPP, ICAM5, IDI2-AS1, IFI44, IFNA10, IFNA7, IL12RB2, IL17A, IL33, INPP5E, INSIG1, KCNE5, KCTD17, KDM3B, KIAA1654, KIAA1661, KIF20B, KIF2C, KRTAP1-3, LAP3, LATS1, LGALS13, LINC00474,
LINC00837, LLPH, LMO7, LOC100506935, LOC51145, LRAT, LRRC40, MAGEB1, MAGEC3, MARK2, MATCAP2, MBOAT7, MCOLN3, MED18, METRN, MGMT, MIS18BP1, MMP26, MMP27, MRPL41, MST1L, MT4, MTMR11, MTNR1A, MYCN,
MYH6, MYOF, MYT1L, N4BP1, NAGLU, NALF1, NBN, NDUFS3, NECAB3, NFYC, NHLH2, NLRP3, NMNAT2, NOCT, NPBWR2, NPHP4, NPPC, NR1H3, NRIP3, NSUN7, NT5DC3, NUBP2, NUP160, OPRM1, OR12D2,
OR1A2, OR2F2, OR2J2, OR5I1, OR7A17, OTUD4, PACSIN2, PAPOLG, PAX4, PCNT, PCNX1, PELI2, PHACTR4, PIK3CB, PLA2R1, PLSCR3, PMS2P4, POGZ, POLD1, PPP1R17, PREX2, PRKRIP1, PRMT1, PUF60, RAB3GAP2,
RAD9A, RASAL2, RASSF2, RASSF7, RASSF9, RAVER2, RBM12B-AS1, RENBP, RFPL3S, RGS17, RHBDD3, RIGI, RNF122, RNF13, RNF187, RNF41, RNH1, RPN1, RPP38, RPS6KA6, SAE1, SBNO1, SEC24D, SERPINB10, SH3TC2,
SIK3, SKIL, SLC14A2, SLC25A22, SLC25A30, SLC25A42, SLC4A8, SLC5A7, SLC67A1-AS, SLC6A4, SLC7A4, SMAD4, SMARCA1, SMC4, SMIM8, SNRNP27, SNX29P2, SOCS7, SP100, SPAM1, SPHK2, SREBF1, SRF, SRPK2, SSX7,
ST3GAL6, STUB1, STX3, SYT5, TAAR3P, TCFL5, TES, TFEC, TGFB1, THAP9, THEM6, THOC5, TIMM10, TLL1, TLL2, TLR1, TLX3, TNFRSF4, TP53BP2, TRAIP, TRAV8-3, TRIM62, TRPC6, TSPAN7, TUBA4A,
TUBD1, TYRO3, UBE2B, UBE2E1, UFD1, ULK4, VBP1, WNT1, YJU2B, ZBTB3, ZBTB48, ZBTB7C, ZCCHC4, ZDHHC8BP, ZNF155, ZNF175, ZNF221, ZNF223, ZNF3, ZNF484, ZNF549, ZNF706, ZNF767P, ZNF821, ZPR1P1
